Organism: Homo sapiens
Source: Harmonizome dataset CM4AI KOLF21J CRISPRi Gene Perturbation Atlas
Set type: gene perturbation
Association: gene-gene perturbation associations by differential expression of gene A following perturbation of gene B
Measurement: gene expression by RNA-seq

Increased expression (222):
PKHD1L1, CYP27B1, GAD1, TM4SF20, SMIM35, NTSR2, ITPRID1, PRDM16, DAO, TMEM204, SLC5A11, PCDHGB2, IFI6, CDHR5, RHAG, AHSG, HNF4A, RBP4, TSPAN1, CARD18, AKR7L, STRIT1, LAMP3, GREM1, ANGPTL7,
AVP, CYP26A1, ATOH1, C8orf74, EMCN, NPIPA3, PPP1R3G, IL2RB, ZG16, DDX53, ROPN1B, CYP4A22, SCRT2, FCER2, OIT3, OR4E2, GYS2, REM2, AVPR1B, CEACAM20, CYP21A2, LEP, PTK6, SPEM1, CCR6,
PARVG, CD163, RSPH6A, OR52A5, OR8A1, IGFL3, PRB4, UBE2QL1, NAPSA, ABCC9, SLC6A18, TMPRSS11F, OR5H2, NTRK2, CD300E, PEAR1, AZGP1, RGPD3, SPRR2F, C2orf80, TDRD9, PTGER2, OXTR, FIMP1, POSTN,
ADAD2, GPR26, TNFSF18, TMPRSS5, SKOR2, VSTM2L, UMOD, CLEC19A, ZNF436, MPL, TEKTL1, LRRC72, P2RY8, PDZRN4, SLC22A24, PPP1R14C, TUBA4B, S100G, GJD2, SLC6A17, HMGCS2, ADAM2, WFDC9, WFDC6, PRM2,
BPIFB1, LRRIQ3, SPATA9, C17orf113, MZB1, BHLHA15, SLC36A2, FCER1G, TEX29, DLK2, GBX1, TM4SF19, KCNA2, GPR149, FAIM2, TEX53, CA5A, DEFA5, PROK1, FGF7, BARHL1, TGM6, HSPB6, PLGLB2, NUTM2F,
NUTM2D, EIF2S3B, OR56B1, RERGL, ERVW-1, PRAP1, CLCNKA, PTPN7, TEX38, TEX36, TRARG1, TIGIT, TFAP2D, DES, ZNF132, PAG1, LCNL1, PLA2G4D, CFAP206, GARIN1A, GSG1L2, TEX46, HNRNPDL, NCCRP1, GOLGA8H,
PPP1R13B, COL10A1, DARS1, DHX8, AAAS, DDX56, INO80B, SPSB3, PRKD2, ZNF260, GANAB, TOMM7, ATP10B, UPRT, DPH5, ATP2A2, PPL, PPIE, PRPF39, YIPF1, SERHL2, COL4A1, ZNF582, SLC5A4, HCK,
CD52, ZC3H12A, ANKRA2, CDK11A, AGO2, IQGAP2, DAPK3, KCNK15, TGFB3, GFRA3, ADAMTS9, PATL2, PATL1, EIF3E, MYO5A, RASGEF1B, ACKR4, MYC, ZNF525, CHST15, CPEB3, MAN1A1, CEP57, AP4E1, GAL3ST3,
NME2, PDCD11, B4GALT3, CA14, SYNDIG1, YTHDC1, IGSF1, DACH2, NDUFB7, SMARCA5, CAPZB, FANCB, SLC25A20, ANGEL2, ZNF112, REPS1, WIPF3, FBXO38, ELOVL7, CCDC43, MED23, CPSF2

Decreased expression (124):
- NCAPD2 (non-SMC condensin I complex subunit D2)
- FAS (Fas cell surface death receptor)
- DKKL1 (dickkopf like acrosomal protein 1)
- ZXDB (zinc finger X-linked duplicated B)
- SMIM29 (small integral membrane protein 29)
- CHAF1B (chromatin assembly factor 1 subunit B)
- LIPT2-AS1 (LIPT2 antisense RNA 1)
- ADRA1D (adrenoceptor alpha 1D)
- COX7A1 (cytochrome c oxidase subunit 7A1)
- RGL4 (ral guanine nucleotide dissociation stimulator like 4)
- TNFSF13B (TNF superfamily member 13b)
- TMEM236 (transmembrane protein 236)
- KCNAB3 (potassium voltage-gated channel subfamily A regulatory beta subunit 3)
- NHLRC4 (NHL repeat containing 4)
- NKPD1 (NTPase KAP family P-loop domain containing 1)
- COL19A1 (collagen type XIX alpha 1 chain)
- WNK4 (WNK lysine deficient protein kinase 4)
- TRIM73 (tripartite motif containing 73)
- GLRA3 (glycine receptor alpha 3)
- NME5 (NME/NM23 family member 5)
- PTAFR (platelet activating factor receptor)
- SHD (Src homology 2 domain containing transforming protein D)
- TBX15 (T-box transcription factor 15)
- PCDHB4 (protocadherin beta 4)
- CLCN1 (chloride voltage-gated channel 1)
- PTX3 (pentraxin 3)
- PI15 (peptidase inhibitor 15)
- BTBD16 (BTB domain containing 16)
- ARSI (arylsulfatase family member I)
- CCS (copper chaperone for superoxide dismutase)
- ZNF688 (zinc finger protein 688)
- CREG2 (cellular repressor of E1A stimulated genes 2)
- NDNF (neuron derived neurotrophic factor)
- PAX5 (paired box 5)
- INSL6 (insulin like 6)
- SCARF1 (scavenger receptor class F member 1)
- TMEM190 (transmembrane protein 190)
- CD247 (CD247 molecule)
- WNT16 (Wnt family member 16)
- MAGEL2 (MAGE family member L2)
- TBC1D3L (TBC1 domain family member 3L)
- GPR150 (G protein-coupled receptor 150)
- SMKR1 (small lysine rich protein 1)
- PLA2G2A (phospholipase A2 group IIA)
- ZNF441 (zinc finger protein 441)
- KLK4 (kallikrein related peptidase 4)
- LCN2 (lipocalin 2)
- HNRNPAB (heterogeneous nuclear ribonucleoprotein A/B)
- CCL2 (C-C motif chemokine ligand 2)
- ZFYVE19 (zinc finger FYVE-type containing 19)
- DPP7 (dipeptidyl peptidase 7)
- CLPSL2 (colipase like 2)
- RGS5 (regulator of G protein signaling 5)
- KCNK12 (potassium two pore domain channel subfamily K member 12)
- IRX2 (iroquois homeobox 2)
- ZSCAN31 (zinc finger and SCAN domain containing 31)
- PVR (PVR cell adhesion molecule)
- SULF1 (sulfatase 1)
- GATD1 (glutamine amidotransferase class 1 domain containing 1)
- RIMS1 (regulating synaptic membrane exocytosis 1)
- ELL (elongation factor for RNA polymerase II)
- MPP3 (MAGUK p55 scaffold protein 3)
- ASPHD2 (aspartate beta-hydroxylase domain containing 2)
- LAG3 (lymphocyte activating 3)
- GTF2IRD2 (GTF2I repeat domain containing 2)
- ZNF385D (zinc finger protein 385D)
- RAB3B (RAB3B, member RAS oncogene family)
- KIF2C (kinesin family member 2C)
- NDUFB9 (NADH:ubiquinone oxidoreductase subunit B9)
- HRH2 (histamine receptor H2)
- MCTP1 (multiple C2 and transmembrane domain containing 1)
- FXYD7 (FXYD domain containing ion transport regulator 7)
- MPZL2 (myelin protein zero like 2)
- DPEP3 (dipeptidase 3)
- ADIRF (adipogenesis regulatory factor)
- PC (pyruvate carboxylase)
- DYNLRB1 (dynein light chain roadblock-type 1)
- PLA2G12A (phospholipase A2 group XIIA)
- ISCA2 (iron-sulfur cluster assembly 2)
- H4C13 (H4 clustered histone 13)
- CTSK (cathepsin K)
- FERMT3 (FERM domain containing kindlin 3)
- RFX2 (regulatory factor X2)
- REEP2 (receptor accessory protein 2)
- AURKC (aurora kinase C)
- RAPGEF2 (Rap guanine nucleotide exchange factor 2)
- MRAP (melanocortin 2 receptor accessory protein)
- WFIKKN1 (WAP, follistatin/kazal, immunoglobulin, kunitz and netrin domain containing 1)
- RAC3 (Rac family small GTPase 3)
- CACNG7 (calcium voltage-gated channel auxiliary subunit gamma 7)
- SLC6A8 (solute carrier family 6 member 8)
- NRXN3 (neurexin 3)
- ZNF624 (zinc finger protein 624)
- KDM4D (lysine demethylase 4D)
- LRIG3 (leucine rich repeats and immunoglobulin like domains 3)
- PCDHB2 (protocadherin beta 2)
- TTC31 (tetratricopeptide repeat domain 31)
- GIPR (gastric inhibitory polypeptide receptor)
- PCGF1 (polycomb group ring finger 1)
- FITM2 (fat storage inducing transmembrane protein 2)
- USP6NL (USP6 N-terminal like)
- SLC2A13 (solute carrier family 2 member 13)
- NUDT9 (nudix hydrolase 9)
- LRCH3 (leucine rich repeats and calponin homology domain containing 3)
- IRAK1 (interleukin 1 receptor associated kinase 1)
- TMEM232 (transmembrane protein 232)
- RSL24D1 (ribosomal L24 domain containing 1)
- SDR42E1 (short chain dehydrogenase/reductase family 42E, member 1)
- CLCN2 (chloride voltage-gated channel 2)
- NPIPA5 (nuclear pore complex interacting protein family member A5)
- SLC35E2B (solute carrier family 35 member E2B)
- NAGS (N-acetylglutamate synthase)
- RGPD6 (RANBP2 like and GRIP domain containing 6)
- OR6A2 (olfactory receptor family 6 subfamily A member 2)
- TRIM69 (tripartite motif containing 69)
- C4orf33 (chromosome 4 open reading frame 33)
- CYGB (cytoglobin)
- GLOD4 (glyoxalase domain containing 4)
- SPATC1 (spermatogenesis and centriole associated 1)
- ARRDC4 (arrestin domain containing 4)
- SLC2A14 (solute carrier family 2 member 14)
- CRYGD (crystallin gamma D)
- FOXA3 (forkhead box A3)
- ST7L (suppression of tumorigenicity 7 like)

Gene set: MRAS
muscle RAS oncogene homolog. This gene encodes a member of the Ras family of small GTPases. These membrane-associated proteins function as signal transducers in multiple processes including cell growth and differentiation, and dysregulation of Ras signaling has been associated with many types of cancer. The encoded protein may play a role in the tumor necrosis factor-alpha and MAP kinase signaling pathways. Alternatively spliced transcript variants encoding multiple isoforms have been observed for this gene. [provided by RefSeq, Nov 2011] (NCBI Entrez Gene Database, 22808)
